# CPC006 HEPG2 6H-BRD-K94325918-10.0

Organism: Homo sapiens
Source: Enrichr library LINCS L1000 Chem Pert
Set type: genes differentially expressed after treatment with a drug or compound
Resource: https://clue.io/

Up-regulated or higher (92):
- BAZ2A (bromodomain adjacent to zinc finger domain 2A)
- CD84 (CD84 molecule)
- CDHR1 (cadherin related family member 1)
- CCHCR1 (coiled-coil alpha-helical rod protein 1)
- CGGBP1 (CGG triplet repeat binding protein 1)
- CCND1 (cyclin D1)
- CA4 (carbonic anhydrase 4)
- PTK2B (protein tyrosine kinase 2 beta)
- DENR (density regulated re-initiation and release factor)
- CDH15 (cadherin 15)
- EIF1AX (eukaryotic translation initiation factor 1A X-linked)
- BCLAF1 (BCL2 associated transcription factor 1)
- GCAT (glycine C-acetyltransferase)
- DYNLT1 (dynein light chain Tctex-type 1)
- BMP7 (bone morphogenetic protein 7)
- CGREF1 (cell growth regulator with EF-hand domain 1)
- SYNGR3 (synaptogyrin 3)
- ASAH1 (N-acylsphingosine amidohydrolase 1)
- DKK3 (dickkopf Wnt signaling pathway inhibitor 3)
- F11R (F11 receptor)
- CHMP1B (charged multivesicular body protein 1B)
- CCDC106 (coiled-coil domain containing 106)
- CAPZA2 (capping actin protein of muscle Z-line subunit alpha 2)
- ADM (adrenomedullin)
- HLTF (helicase like transcription factor)
- REEP5 (receptor accessory protein 5)
- EP300 (EP300 lysine acetyltransferase)
- CD44 (CD44 molecule (IN blood group))
- HDAC6 (histone deacetylase 6)
- CACFD1 (calcium channel flower domain containing 1)
- ATP11A (ATPase phospholipid transporting 11A)
- ATP2C1 (ATPase secretory pathway Ca2+ transporting 1)
- ANKRD12 (ankyrin repeat domain 12)
- DLEC1 (DLEC1 cilia and flagella associated protein)
- ZNHIT2 (zinc finger HIT-type containing 2)
- BNC2 (basonuclin zinc finger protein 2)
- JPT2 (Jupiter microtubule associated homolog 2)
- ERLIN1 (ER lipid raft associated 1)
- UTP14A (UTP14A small subunit processome component)
- PMM2 (phosphomannomutase 2)
- ZNHIT3 (zinc finger HIT-type containing 3)
- ACO2 (aconitase 2)
- SNHG20 (small nucleolar RNA host gene 20)
- KCNJ12 (potassium inwardly rectifying channel subfamily J member 12)
- ACOT9 (acyl-CoA thioesterase 9)
- EML3 (EMAP like 3)
- ISOC1 (isochorismatase domain containing 1)
- CRY2 (cryptochrome circadian regulator 2)
- ASB4 (ankyrin repeat and SOCS box containing 4)
- CASKIN2 (CASK interacting protein 2)
- ADRA1A (adrenoceptor alpha 1A)
- CD6 (CD6 molecule)
- ADH5 (alcohol dehydrogenase 5 (class III), chi polypeptide)
- ASXL2 (ASXL transcriptional regulator 2)
- FOXD3 (forkhead box D3)
- CRTC3 (CREB regulated transcription coactivator 3)
- DPM2 (dolichyl-phosphate mannosyltransferase subunit 2, regulatory)
- CLN3 (CLN3 lysosomal/endosomal transmembrane protein, battenin)
- PNMA2 (PNMA family member 2)
- HLF (HLF transcription factor, PAR bZIP family member)
- HEBP1 (heme binding protein 1)
- CUL9 (cullin 9)
- ZNF783 (zinc finger protein 783)
- CAMK2B (calcium/calmodulin dependent protein kinase II beta)
- CCL5 (C-C motif chemokine ligand 5)
- CD81 (CD81 molecule)
- DNAI2 (dynein axonemal intermediate chain 2)
- ESR1 (estrogen receptor 1)
- CPD (carboxypeptidase D)
- APOE (apolipoprotein E)
- HTR5A (5-hydroxytryptamine receptor 5A)
- EHMT1 (euchromatic histone lysine methyltransferase 1)
- CFH (complement factor H)
- GAS2 (growth arrest specific 2)
- CST8 (cystatin 8)
- LEPR (leptin receptor)
- LAP3 (leucine aminopeptidase 3)
- CLDN7 (claudin 7)
- SLC5A6 (solute carrier family 5 member 6)
- BACE1 (beta-secretase 1)
- ERAP1 (endoplasmic reticulum aminopeptidase 1)
- CCND3 (cyclin D3)
- SH3BP5 (SH3 domain binding protein 5)
- CDC40 (cell division cycle 40)
- FAM149B1 (family with sequence similarity 149 member B1)
- CENPS (centromere protein S)
- AKR1B1 (aldo-keto reductase family 1 member B)
- TP53 (tumor protein p53)
- ZNHIT6 (zinc finger HIT-type containing 6)
- ALDH3A1 (aldehyde dehydrogenase 3 family member A1)
- HERPUD1 (homocysteine inducible ER protein with ubiquitin like domain 1)
- KIF5C (kinesin family member 5C)

Down-regulated or lower (41):
IL22RA1 CDC14A EPB41L1 ABCC6 NPY XK DYNLT3 C2CD2L FGA ABCC8 PTGDR EFNA4 ADSS2 DR1 ACRV1 ALDH1A3 RECK CARTPT NOS2 ERBB2 DNAJC16 ADAM20 COPS8 TRPM3 KIAA0319L
ATP6V0E1 BMP15 CD3E DOCK6 DDX19A ABCB6 ALDH18A1 ZNF821 DPY19L2P2 CALD1 ZNF862 ECPAS BAD APRT DNAJC6 COPS7B
